Set: CRCGN013_HEPG2_24H:P23
Species: Homo sapiens
Database: Harmonizome dataset Carcinogenome Chemical Perturbation Carcinogenicity Signatures
Description: 2,4-dinitrotoluene 2.47 um perturbation at 24 h in HEPG2 (Carcinogenome)
Set type: small molecule perturbation
Association: gene-small molecule perturbation associations by differential expression of gene following small molecule perturbation
Measurement: gene expression by L1000 assay

Increased expression (23):
TIAM1 SSBP2 SFTPB MAMLD1 ABCC5 STIMATE NUDT9 LCN2 SMARCD2 P4HTM MAPKAPK3 TBL1X ADAM10 RRAGA SHB SNX7 SOCS2 SRC TREM1 CCNF KDM5A DIPK1A PRKCD

Decreased expression (36):
- IARS2 (isoleucyl-tRNA synthetase 2, mitochondrial)
- PECR (peroxisomal trans-2-enoyl-CoA reductase)
- OXA1L (OXA1L mitochondrial inner membrane insertase)
- SCAND1 (SCAN domain containing 1)
- GTPBP8 (GTP binding protein 8)
- TSEN2 (tRNA splicing endonuclease subunit 2)
- CRELD2 (CRELD disulfide isomerase 2)
- ITFG1 (integrin alpha FG-GAP repeat containing 1)
- DERA (deoxyribose-phosphate aldolase)
- TLCD3A (TLC domain containing 3A)
- CDC20 (cell division cycle 20)
- RAI14 (retinoic acid induced 14)
- PCCB (propionyl-CoA carboxylase subunit beta)
- UGDH (UDP-glucose 6-dehydrogenase)
- LDHD (lactate dehydrogenase D)
- ST6GALNAC2 (ST6 N-acetylgalactosaminide alpha-2,6-sialyltransferase 2)
- DCK (deoxycytidine kinase)
- MTA1 (metastasis associated 1)
- GRB7 (growth factor receptor bound protein 7)
- CAB39 (calcium binding protein 39)
- EAPP (E2F associated phosphoprotein)
- TSSC4 (tumor suppressing subtransferable candidate 4)
- PGLS (6-phosphogluconolactonase)
- RECK (reversion inducing cysteine rich protein with kazal motifs)
- CCP110 (centriolar coiled-coil protein 110)
- FGL2 (fibrinogen like 2)
- CDHR1 (cadherin related family member 1)
- ZMIZ1 (zinc finger MIZ-type containing 1)
- LIMA1 (LIM domain and actin binding 1)
- RRP12 (ribosomal RNA processing 12 homolog)
- SPA17 (sperm autoantigenic protein 17)
- HMGCS1 (3-hydroxy-3-methylglutaryl-CoA synthase 1)
- NDUFB7 (NADH:ubiquinone oxidoreductase subunit B7)
- ZBTB32 (zinc finger and BTB domain containing 32)
- L1TD1 (LINE1 type transposase domain containing 1)
- TLR4 (toll like receptor 4)
